TMEM92
Homo sapiens, Harmonizome dataset CM4AI KOLF21J CRISPRi Gene Perturbation Atlas

transmembrane protein 92.  (NCBI Entrez Gene Database, 162461)

Set type: gene perturbation
Association: gene-gene perturbation associations by differential expression of gene A following perturbation of gene B
Measurement: gene expression by RNA-seq

Increased expression (276):
PRB4, OR8A1, EGFL6, SPINK2, CABP4, HCRTR1, FGL2, MUC1, PCDHB6, PCDHB1, OSGIN1, OR10A6, SLC25A45, OR2AG1, ALOX15, A4GALT, PVRIG, OR2A25, ECT2L, SYCP2, SRL, TPBGL, IL11RA, CSRP3, EQTN,
SLC6A2, SLC5A8, ZNF492, SLC26A3, KCNJ8, PTH2, PAX5, LRRC61, LRRC63, CRYGS, PTK6, CORO6, LGALS4, CPLX4, CPLX1, KLLN, SP9, REM2, SPACA5, NWD1, SPINK14, TMEM121, XCL1, NRROS, TNFRSF9,
STK3, PTGER4, PRODH, SPNS2, KCNE1, TTLL8, CLEC5A, DPPA3, CX3CR1, ADAT3, LHX1, PTPRH, LOC107986837, RAG2, CLDN14, PNLIPRP2, SPI1, RHCG, STMN4, MOSPD1, SRGN, ABCC11, TFF3, SMPX, TMEM196,
TRABD, ODAD1, SMIM41, COXFA4L2, SPMIP10, CIROZ, DRC5, SPATA31H1, CIMAP1D, CTXND1, EZHIP, CCDC197, CFAP107, MPIG6B, AJM1, MARCHF10, TSPAN1, TSPAN2, IMPG1, RNF113B, TPTE, BHLHA9, NPNT, TMCO2, C10orf67,
FAM178B, CATSPER3, LOC124906892, THPO, DSG1, CHRD, IRF5, PRRT1, PLEKHD1, TBX10, F5, IL16, WNT9B, PNPLA1, FRK, PABPC1L2A, CAPN8, CCR9, CCR3, GJD4, PIWIL1, CCDC121, TUBA3D, FIGNL2, SPINK9,
PSKH2, RANBP3L, FIBIN, EMP1, RSPH10B, MCCD1, AGXT2, MUC17, OR2F1, VWA7, ZCCHC12, KLK12, NPFFR1, PLET1, RGS11, EXTL1, TNR, GSTT2B, KCNS1, BTNL8, QNG1, NANOGNB, GET4, CYP2A6, KLF1,
PRM1, KLHL40, CTXN2, KCNV1, ABCB1, PLA2G2A, MEIS2, GPRC6A, CNR2, CLEC18B, FBXO15, SMPD3, SLC17A6, ZNF830, GJC2, GOLGA8J, RIIAD1, MZB1, GPR146, ERVV-2, SCNN1D, GDPD3, AGAP2, CDH17, DLX3,
PRSS33, RGS8, RGS4, RIBC1, NYX, EFCC1, NKX6-3, MSMP, CFB, BRDT, TSKS, SLX1A, IL33, GNB2, EPO, MEIOB, STOML3, PRRX1, MC5R, RHOJ, ANGPTL7, PADI3, CCNO, TMPRSS15, CD8A,
CYP2C19, GLT6D1, KRTAP10-5, TGM3, PPEF2, SLITRK6, MS4A12, SLC7A4, CD3D, FNDC8, HIGD1C, CD34, DUSP26, MBOAT4, ERMN, MYOD1, CLPB, CYBB, CIDEA, FCN3, DRD2, TMEM132D, KCNK9, CCDC152, DPYSL4,
MICALL2, WAS, MTG1, DLEC1, ARG1, CPED1, ZFAND4, PLEKHA3, EXOSC10, TRAF5, C1orf162, PAK3, ZNF253, MALSU1, STK35, XKR7, FARSB, NDN, APPBP2, NELFCD, MANBA, CCL28, RRAS2, SELENBP1, KLHL8,
D2HGDH, ZNF750, ZNF22, CENPL, ACTRT3, USP48, ZNF385B, ARHGEF7, OSGEPL1, PCED1A, PET100, BAIAP2L1, MTCL3, DCTN1, DAP, NAV2, NCKAP5L, EXOC5, DRC10, STK32A, NPC1, SPACDR, CSNK1D, PPP1R16B, JAM2,
SORBS1

Decreased expression (124):
- PABIR3 (PABIR family member 3)
- PITPNM3 (PITPNM family member 3)
- NOD2 (nucleotide binding oligomerization domain containing 2)
- MYBPC1 (myosin binding protein C1)
- STRIP2 (striatin interacting protein 2)
- LMO7 (LIM domain 7)
- EFNA1 (ephrin A1)
- RSPO3 (R-spondin 3)
- SFXN3 (sideroflexin 3)
- SLC5A11 (solute carrier family 5 member 11)
- CPB2 (carboxypeptidase B2)
- KYNU (kynureninase)
- KLRD1 (killer cell lectin like receptor D1)
- OVCH2 (ovochymase 2)
- INTS6 (integrator complex subunit 6)
- CD36 (CD36 molecule (CD36 blood group))
- IL32 (interleukin 32)
- PON1 (paraoxonase 1)
- MRPL45 (mitochondrial ribosomal protein L45)
- TEKTIP1 (tektin bundle interacting protein 1)
- CLBA1 (clathrin binding box of aftiphilin containing 1)
- SPACA9 (sperm acrosome associated 9)
- MYL11 (myosin light chain 11)
- YIPF7 (Yip1 domain family member 7)
- FAM131C (family with sequence similarity 131 member C)
- MYT1 (myelin transcription factor 1)
- STYK1 (STY kinase 1)
- CBLN3 (cerebellin 3 precursor)
- IZUMO1 (izumo sperm-oocyte fusion 1)
- LDHA (lactate dehydrogenase A)
- SOX7 (SRY-box transcription factor 7)
- PDE6G (phosphodiesterase 6G)
- BTN3A3 (butyrophilin subfamily 3 member A3)
- SPOCK2 (SPARC (osteonectin), cwcv and kazal like domains proteoglycan 2)
- WDR88 (WD repeat domain 88)
- LRRC39 (leucine rich repeat containing 39)
- MAPK8IP2 (mitogen-activated protein kinase 8 interacting protein 2)
- KCNK6 (potassium two pore domain channel subfamily K member 6)
- CPZ (carboxypeptidase Z)
- PCDHGB7 (protocadherin gamma subfamily B, 7)
- GLB1L2 (galactosidase beta 1 like 2)
- IRF2-DT (IRF2 divergent transcript)
- DNAH10 (dynein axonemal heavy chain 10)
- RPL37A (ribosomal protein L37a)
- COL9A2 (collagen type IX alpha 2 chain)
- IL21R (interleukin 21 receptor)
- SMIM24 (small integral membrane protein 24)
- KLHDC8A (kelch domain containing 8A)
- ABCA12 (ATP binding cassette subfamily A member 12)
- SEMG1 (semenogelin 1)
- PDZRN4 (PDZ domain containing ring finger 4)
- EME2 (essential meiotic structure-specific endonuclease subunit 2)
- SPHK2 (sphingosine kinase 2)
- HERPUD2 (HERPUD family member 2)
- CCDC142 (coiled-coil domain containing 142)
- SYT14 (synaptotagmin 14)
- IL6ST (interleukin 6 cytokine family signal transducer)
- NUDT19 (nudix hydrolase 19)
- MAP7D2 (MAP7 domain containing 2)
- PPP1R37 (protein phosphatase 1 regulatory subunit 37)
- PRIM2 (DNA primase subunit 2)
- RPS25 (ribosomal protein S25)
- ARHGAP27 (Rho GTPase activating protein 27)
- SPOCK1 (SPARC (osteonectin), cwcv and kazal like domains proteoglycan 1)
- SAMD13 (sterile alpha motif domain containing 13)
- SDC4 (syndecan 4)
- ESRP2 (epithelial splicing regulatory protein 2)
- GDAP1 (ganglioside induced differentiation associated protein 1)
- ZNF267 (zinc finger protein 267)
- NEDD1 (NEDD1 gamma-tubulin ring complex targeting factor)
- WDR70 (WD repeat domain 70)
- DEPDC7 (DEP domain containing 7)
- POLR2D (RNA polymerase II subunit D)
- JTB (jumping translocation breakpoint)
- SCUBE1 (signal peptide, CUB domain and EGF like domain containing 1)
- NADSYN1 (NAD synthetase 1)
- KANSL1 (KAT8 regulatory NSL complex subunit 1)
- ZNF839 (zinc finger protein 839)
- UQCC2 (ubiquinol-cytochrome c reductase complex assembly factor 2)
- SMG5 (SMG5 nonsense mediated mRNA decay factor)
- UBE2E3 (ubiquitin conjugating enzyme E2 E3)
- ZNF341 (zinc finger protein 341)
- CYP3A5 (cytochrome P450 family 3 subfamily A member 5)
- CHAC1 (ChaC glutathione specific gamma-glutamylcyclotransferase 1)
- TMEM35A (transmembrane protein 35A)
- IPCEF1 (interaction protein for cytohesin exchange factors 1)
- SUN2 (Sad1 and UNC84 domain containing 2)
- RDH12 (retinol dehydrogenase 12)
- RAN (RAN, member RAS oncogene family)
- TRMT1 (tRNA methyltransferase 1)
- SMNDC1 (survival motor neuron domain containing 1)
- DRG1 (developmentally regulated GTP binding protein 1)
- TLCD3A (TLC domain containing 3A)
- CCP110 (centriolar coiled-coil protein 110)
- EIF4G3 (eukaryotic translation initiation factor 4 gamma 3)
- NOPCHAP1 (NOP protein chaperone 1)
- ATP9A (ATPase phospholipid transporting 9A)
- BCAM (basal cell adhesion molecule (Lutheran blood group))
- B3GNT9 (UDP-GlcNAc:betaGal beta-1,3-N-acetylglucosaminyltransferase 9)
- ZNF879 (zinc finger protein 879)
- SPDYE16 (speedy/RINGO cell cycle regulator family member E16)
- COL16A1 (collagen type XVI alpha 1 chain)
- SHISAL2A (shisa like 2A)
- AARSD1 (alanyl-tRNA synthetase domain containing 1)
- AMZ2 (archaelysin family metallopeptidase 2)
- WNK3 (WNK lysine deficient protein kinase 3)
- HIGD1A (HIG1 hypoxia inducible domain family member 1A)
- WRAP53 (WD repeat containing antisense to TP53)
- LAPTM4B (lysosomal protein transmembrane 4 beta)
- FABP5 (fatty acid binding protein 5)
- ATF3 (activating transcription factor 3)
- IGFBP5 (insulin like growth factor binding protein 5)
- HAAO (3-hydroxyanthranilate 3,4-dioxygenase)
- IL7 (interleukin 7)
- UCKL1 (uridine-cytidine kinase 1 like 1)
- SCAF4 (SR-related CTD associated factor 4)
- ZNF320 (zinc finger protein 320)
- PTDSS1 (phosphatidylserine synthase 1)
- ESYT2 (extended synaptotagmin 2)
- IER5 (immediate early response 5)
- MBIP (MAP3K12 binding inhibitory protein 1)
- DDX5 (DEAD-box helicase 5)
- FAM234B (family with sequence similarity 234 member B)
- EIF6 (eukaryotic translation initiation factor 6)
